MGS898 Murine age6wk TA denervated Runx1 KO v WT GSE4411
Mus musculus, Enrichr library SysMyo Muscle Gene Sets

Study: GSE4411
Set type: genes differentially expressed in disease samples or models against controls
Resource: http://sys-myo.rhcloud.com/

Down-regulated or lower (130):
- Trit1 (tRNA isopentenyltransferase 1)
- Enpp3 (ectonucleotide pyrophosphatase/phosphodiesterase 3)
- Casq2 (calsequestrin 2)
- Actn2 (actinin alpha 2)
- Mustn1 (musculoskeletal, embryonic nuclear protein 1)
- Epgn (epithelial mitogen)
- Dnaja4 (DnaJ heat shock protein family (Hsp40) member A4)
- Serpinb6a (serine (or cysteine) peptidase inhibitor, clade B, member 6a)
- Zfp568 (zinc finger protein 568)
- Myh2 (myosin, heavy polypeptide 2, skeletal muscle, adult)
- Apol6 (apolipoprotein L 6)
- Rrad (Ras-related associated with diabetes)
- Tec (tec protein tyrosine kinase)
- Dusp18 (dual specificity phosphatase 18)
- Rras2 (RAS oncogene related 2)
- Cited2 (Cbp/p300-interacting transactivator, with Glu/Asp-rich carboxy-terminal domain, 2)
- Otud1 (OTU domain containing 1)
- Cnnm4 (cyclin M4)
- Rrm2 (ribonucleotide reductase M2)
- Myf6 (myogenic factor 6)
- Slc25a24 (solute carrier family 25 (mitochondrial carrier, phosphate carrier), member 24)
- Hspa1b (heat shock protein family A (Hsp70) member 1B)
- Pdlim3 (PDZ and LIM domain 3)
- Snx10 (sorting nexin 10)
- Pgm5 (phosphoglucomutase 5)
- Mbnl3 (muscleblind like splicing factor 3)
- Chrng (cholinergic receptor, nicotinic, gamma polypeptide)
- Sgk3 (serum/glucocorticoid regulated kinase 3)
- Amotl1 (angiomotin-like 1)
- Mamdc2 (MAM domain containing 2)
- Myot (myotilin)
- Kcnk5 (potassium channel, subfamily K, member 5)
- Sgcg (sarcoglycan, gamma (dystrophin-associated glycoprotein))
- Tspan3 (tetraspanin 3)
- Krt8 (keratin 8)
- Sh3rf1 (SH3 domain containing ring finger 1)
- Adprhl1 (ADP-ribosylhydrolase like 1)
- Rab40b (Rab40B, member RAS oncogene family)
- Col23a1 (collagen, type XXIII, alpha 1)
- Rbm24 (RNA binding motif protein 24)
- Lmod3 (leiomodin 3 (fetal))
- Dusp1 (dual specificity phosphatase 1)
- Spp1 (secreted phosphoprotein 1)
- Ip6k2 (inositol hexaphosphate kinase 2)
- Synpo2l (synaptopodin 2-like)
- Chrnd (cholinergic receptor, nicotinic, delta polypeptide)
- Vasp (vasodilator-stimulated phosphoprotein)
- Asb15 (ankyrin repeat and SOCS box-containing 15)
- Rgs2 (regulator of G-protein signaling 2)
- Tnnt1 (troponin T1, skeletal, slow)
- Ppm1b (protein phosphatase 1B, magnesium dependent, beta isoform)
- Ift122 (intraflagellar transport 122)
- Tafa5 (TAFA chemokine like family member 5)
- Raph1 (Ras association (RalGDS/AF-6) and pleckstrin homology domains 1)
- Myc (Myc proto-oncogene, bHLH transcription factor)
- Usp53 (ubiquitin specific peptidase 53)
- Rapgef4 (Rap guanine nucleotide exchange factor (GEF) 4)
- Gadd45a (growth arrest and DNA-damage-inducible 45 alpha)
- Ankrd1 (ankyrin repeat domain 1)
- Net1 (neuroepithelial cell transforming gene 1)
- Nudt9 (nudix hydrolase 9)
- Cd82 (CD82 antigen)
- Haus8 (4HAUS augmin-like complex, subunit 8)
- Htr2b (5-hydroxytryptamine (serotonin) receptor 2B)
- Hspb3 (heat shock protein family B (small) member 3)
- Mlxip (MLX interacting protein)
- Csrp3 (cysteine and glycine-rich protein 3)
- Pdlim1 (PDZ and LIM domain 1 (elfin))
- Klhl30 (kelch-like 30)
- Trib1 (tribbles pseudokinase 1)
- Lmod2 (leiomodin 2 (cardiac))
- Ptpn3 (protein tyrosine phosphatase, non-receptor type 3)
- Lnx2 (ligand of numb-protein X 2)
- Ppp2r3a (protein phosphatase 2, regulatory subunit B'', alpha)
- Igdcc4 (immunoglobulin superfamily, DCC subclass, member 4)
- Gan (giant axonal neuropathy)
- Tmem182 (transmembrane protein 182)
- Dtna (dystrobrevin alpha)
- Rgcc (regulator of cell cycle)
- Arfgap3 (ARF GTPase activating protein 3)
- Zfp52 (zinc finger protein 52)
- Cyfip2 (cytoplasmic FMR1 interacting protein 2)
- Pln (phospholamban)
- Aopep (aminopeptidase O)
- Pde7a (phosphodiesterase 7A)
- Ankrd10 (ankyrin repeat domain 10)
- Dio2 (deiodinase, iodothyronine, type II)
- Fhl1 (four and a half LIM domains 1)
- Morc4 (microrchidia 4)
- Itga7 (integrin alpha 7)
- Krt18 (keratin 18)
- 2310002L09Rik (RIKEN cDNA 2310002L09 gene)
- Vgll2 (vestigial like family member 2)
- Fggy (FGGY carbohydrate kinase domain containing)
- Lmo7 (LIM domain only 7)
- Ubxn4 (UBX domain protein 4)
- Lincmd1 (long intergenic non-protein coding RNA of muscle differentiation 1)
- Cnot6l (CCR4-NOT transcription complex, subunit 6-like)
- Rnf115 (ring finger protein 115)
- Aif1l (allograft inflammatory factor 1-like)
- Mtor (mechanistic target of rapamycin kinase)
- Scn5a (sodium channel, voltage-gated, type V, alpha)
- Sorbs1 (sorbin and SH3 domain containing 1)
- Mboat2 (membrane bound O-acyltransferase domain containing 2)
- Pank1 (pantothenate kinase 1)
- Itgb6 (integrin beta 6)
- Myl12a (myosin, light chain 12A, regulatory, non-sarcomeric)
- Kansl1l (KAT8 regulatory NSL complex subunit 1-like)
- Arid5a (AT-rich interaction domain 5A)
- Otulin (OTU deubiquitinase with linear linkage specificity)
- Mymk (myomaker, myoblast fusion factor)
- Pip4p2 (phosphatidylinositol-4,5-bisphosphate 4-phosphatase 2)
- Retreg1 (reticulophagy regulator 1)
- Slf1 (SMC5-SMC6 complex localization factor 1)
- Smim3 (small integral membrane protein 3)
- Myh3 (myosin, heavy polypeptide 3, skeletal muscle, embryonic)
- Acsl6 (acyl-CoA synthetase long-chain family member 6)
- Nudt4 (nudix hydrolase 4)
- Fgf13 (fibroblast growth factor 13)
- Bex1 (brain expressed X-linked 1)
- Mapt (microtubule-associated protein tau)
- Usp28 (ubiquitin specific peptidase 28)
- 4930429F24Rik (RIKEN cDNA 4930429F24 gene)
- Tubb2a (tubulin, beta 2A class IIA)
- Dclk1 (doublecortin-like kinase 1)
- Tiam2 (T cell lymphoma invasion and metastasis 2)
- Tmem62 (transmembrane protein 62)
- Myh10 (myosin, heavy polypeptide 10, non-muscle)
- Mast2 (microtubule associated serine/threonine kinase 2)
- Resf1 (retroelement silencing factor 1)
